Set: GSE144061 FGF6 4Hrs Mm BrownPreadipocytes
Species: Homo sapiens
Database: Enrichr library Diabetes Perturbations GEO 2022
Study: GSE144061
Set type: genes differentially expressed in disease samples or models against controls
Resource: https://appyters.maayanlab.cloud/#/Gene_Expression_T2D_Signatures

Up-regulated or higher (179):
PITPNC1, SYT13, CLDN19, HSPA1A, ADRA1D, EDAR, KBTBD11, IFI44L, SLC1A3, MAB21L3, SCUBE2, DRAXIN, ATOH8, CYGB, B3GNT4, MAP3K7CL, DEPTOR, NRXN2, FGFR2, LRRC75B, MATN3, SNAI2, OCA2, ADAMTS16, BMP4,
GAB3, SMAD9, SH3TC2, ATP2B4, SEC14L5, SORBS2, ACKR2, ASB16, TLE2, P2RX5, KCNE4, NR3C2, ITGA8, SLC2A4, RASL11A, RNF43, BMF, FAM131A, RHOU, SCN9A, SPATA20, EPHX2, SNCAIP, CDKL1, RAB40B,
ABCC3, RNF144A, HOXA7, RANBP3L, CIDEC, SPON2, EDN1, NUAK1, ID4, TPPP, WNT10B, ASB2, CACNA1G, KLHL38, KCTD12, ATP8B3, ANKRD63, SLC28A2, BAIAP2L2, PCED1B, CXCL12, HAPLN2, EHHADH, PLIN1, DCLK3,
CIDEB, LIMCH1, MCHR1, TULP2, TLR1, TMEM53, TMEM119, FANCD2OS, ADAMTS1, PLIN4, BCAN, TTLL6, MC5R, SLC5A7, RDH12, TTC28, RSPO2, SCARA5, SLC40A1, TXNIP, DMRT2, RASL10B, NLRP12, MXD4, RNF144B,
PRND, ARHGAP20, CELF5, CABLES1, PPIL6, GPRASP2, NFATC4, TEX26, RHBDL3, GDF5, SOHLH2, FBXL13, ABLIM2, TBXA2R, CXCL5, CAMSAP3, METTL24, ASIC4, RSPO3, SOX8, WNT16, TMEM221, NFIL3, SYNPO2, C1QTNF2,
SLC6A7, EPS8L1, TEK, NREP, MPP2, GAL3ST1, GRPR, JAKMIP3, HCLS1, TCEA3, MS4A1, DAPK1, SYTL2, CACNA1A, PPP1R3C, ID3, AGAP2, ADRB2, RAD51AP2, HTRA3, LRRC17, PRRT2, ASTN1, ARHGAP25, MAF,
ROBO3, SUSD4, GDF1, SRSF12, BCL9L, ESR1, ADAMTS15, RAB3IL1, PTX3, DCHS2, ABCG4, SELENBP1, RGS4, MRGPRF, LMOD1, WNK4, ADAMTS5, IL21R, WFIKKN2, RLN1, COL8A2, C1QTNF1, FAM43A, DMRTA2, NPAS2,
CDH3, LDB3, FBXO40, IGSF10

Down-regulated or lower (224):
CALCRL, DUSP4, MYLK2, NGF, SLC22A23, SLC14A1, SOX9, ITGA2, RBM44, SLC1A7, COL17A1, LAD1, LIF, IGSF3, PTPN22, EGR2, PLAUR, TTC9, SMCO3, IL18RAP, CCR1, SPHK1, REM2, PYHIN1, CSF2,
LANCL3, DAO, MMP13, SLC20A1, MEGF10, PLXNA4, GJB2, EVA1A, MRC1, ADCY7, CD300LB, GPR151, SPRY4, SLCO4A1, ECEL1, SLC17A6, FLRT3, SDCBP2, HIF3A, CRTAM, GPR84, CHD7, CCND1, TECTA, FOXC2,
PRSS22, ETV5, MMP10, FGF1, CDH5, HAS1, SLC16A13, CACNA1I, MUC5AC, TNNI3K, HAVCR2, PTPRE, UBASH3B, RDH8, CGREF1, KRT26, RGS16, PRDM1, NEU2, SYT6, AREG, ANKRD66, CLCF1, ERRFI1, LRIG1,
ALDH1A3, TNFRSF21, NGEF, ADGRG6, ETV4, NDST3, F2RL1, FAM180A, LGR6, PODXL, CRYBA4, ADD2, GPR68, TMEM200A, LEF1, KCNN4, NCKAP1L, ALPI, SLAMF8, TRIB2, CD200, GGCT, EFNB2, DUSP6, TCAP,
SLC7A2, CYTH4, EML5, TMEM179, GPRC5A, CRYBB1, PTGS2, CFAP44, HBEGF, TMEM171, IL11, TGIF1, ACSBG1, IL33, WNT5A, ELOVL3, SSTR2, CDH6, PHLDA2, AHR, PLA2G7, UNC13C, PRG4, CD247, KLK8,
RASGRF1, EGR1, NXPH3, CSF3, CITED1, LBH, XCR1, ITGA6, SGK2, NMNAT2, BCL6, GPR149, TM4SF4, FGF18, CCK, SERPINB2, NPPC, FAM217B, ITGB3, SCML4, SLC22A12, MT4, PI15, KCNH1, GJB4,
EREG, SGK1, G0S2, CIMAP1C, THBS4, ALCAM, CAMK1G, ARHGAP22, DOK7, NLRP3, TNNT2, BNC1, PKP1, KLF5, EVI2A, PRSS56, SLC27A6, CHST11, FGF2, PIEZO2, SLC16A11, GSG1, MYC, SIGLEC15, CD83,
MFSD2A, KCNK2, INHBA, HTR2B, ADCY8, DMP1, TM4SF1, BTC, PLEKHB1, DKK2, TMEM95, PHLDA1, KLK9, ESM1, SOX2, CLCN1, EGR3, DUSP9, ST6GAL1, BEND7, PIP5K1B, BCL6B, MMP3, MAP10, KRT18,
TLL1, KLK10, SEMA7A, P2RY2, ALDH8A1, HMGA2, RGS17, IL34, KCNJ12, FAM110C, NPTX1, PSTPIP2, PI4K2B, SPRY2, GFOD1, FOSB, DUSP5, MET, PGF, ZSWIM6, MT3, FAM107B, UPP1, SACK1E
